Organism: Homo sapiens
Source: Enrichr library HDSigDB Human 2021
Set type: gene signatures collected for Huntington's disease research
Resource: https://www.hdinhd.org/

Genes (383):
CSAD, CERK, FOXK2, MPV17L2, ASTN2, BAG5, GAS1, WIZ, FAM220BP, SEZ6L, TSNAX, CDS1, CAMK2B, DGCR2, MAP2K1, NARF, NAT8B, ZBTB46, KCNA6, SLC31A2, RASGRP2, DLG3, ARHGEF19, EBNA1BP2, XK,
GAL3ST3, RTEL1, CA9, SH3GL2, FAM78B, PLEKHG5, FLRT3, GNAQ, HSPA14, CORO2B, ARAP1, USP3, IRS1, THY1, PPT2, DPP3, ANO3, P4HA2, CCDC107, RNF41, MTFR1L, WHR1, PSD, LRRN2, PARP1,
TRIM9, KSR2, MMP17, TNPO2, ARHGAP26, CLSTN3, ERP29, BAIAP2, PAXBP1, KIF3C, CAMTA2, SELENOS, PITPNM3, PIP4K2C, AIFM3, CNNM1, GNAO1, KALRN, AUTS2, AP2B1, TRAPPC5, TM6SF1, ZDHHC5, AFF1, AEBP2,
ALAD, BTBD10, KIF5A, MPRIP, DGKG, TUBA4A, INPP1, RPS6KC1, LARGE1, FAM220A, DPY19L3, SLC35C1, GRM1, FADS6, LRP8, CHN1, RORC, NPTX1, TMEM70, GPRC5B, TSPAN14, ADAM23, LANCL1, ARAP2, TRAFD1,
DLGAP4, ANK2, MAPRE2, CYFIP2, FAM131B, PCDHGA5, RASGRP1, MYBPC1, VWA8, HAPLN4, IL20RB, GAS7, ABHD6, PGBD5, TACC1, GPC6, CNTN3, MFHAS1, FAM107A, TSPOAP1, CALB2, B3GNT2, CACNA1A, NWD2, TMEM64,
POGK, IPCEF1, GRAMD1B, FAM131A, SRGAP1, SYT2, ATG2B, DMD, HMCN1, CHRNB2, WNT16, ASIC1, KIF17, WNT3, PCDHAC1, ARHGAP32, TRIO, ARHGAP31, CPNE8, PRKAB2, KIF5C, IER3, SYBU, NLGN2, MPDZ,
ETV5, SPAG5, PTCH2, CORO1A, FAIM2, SDC2, SLC39A10, SLC26A2, ENO2, APLP2, PRKCI, IPO5, CHN2, REEP2, FOXK1, ANKMY2, GRB2, PPTC7, RASD2, RRAGD, SLC25A23, DYRK3, PIGS, TSPAN17, NAT8,
ARHGAP20, IFNGR2, SHANK1, EIF4G1, ZNRF1, STRN3, ERG28, BCL11A, DUSP4, RBFOX1, FOXQ1, CASQ2, KDR, RHOD, PLEKHO1, SEPTIN11, ATRNL1, LRRK2, TLNRD1, ATP6V1G2, ADGRB3, PKP2, ATF4, BIRC2, CEP104,
ZNF346, AMPD2, CLDND1, UBASH3B, FAM117A, PCDHA13, SRL, STIL, HES3, GFOD1, PHTF2, LMO7, ITM2B, MDFI, FOXP4, RBM19, SKOR2, TEX261, CDK16, KCNC3, CALM3, SLC6A17, TMEM109, TECR, PCDHA10,
RGL3, DUSP6, TDO2, EPOR, NUMB, KCNJ9, PTCH1, ARHGAP6, MFAP2, SCN2B, TFG, RREB1, RTN1, WSB2, ORAI2, RNF145, RAB11FIP4, EIF4EBP2, DIPK1B, CALM2, TMEM164, EFNA3, ATP2A2, TTLL3, KIAA1217,
CCDC28B, SEPTIN3, ZMAT3, MACROH2A1, GPR26, ROBO2, NOMO1, UBE2G2, JAML, ANKRD34A, SNRPN, FAM168B, PXN, AKAP6, DUSP10, LARP1, STAP2, FEM1C, ABCC12, SPNS2, BDNF, SEC61A1, ASPH, DIRAS2, RSPO3,
CA7, IGFBP3, SOWAHB, CD28, SUSD4, SYT7, SLC1A3, SLC66A2, ECE1, CMYA5, SPTAN1, OAZ1, TOLLIP, IMPA1, PALM2AKAP2, RASL11B, VPS26B, NUP93, HSPA12A, SORL1, ATP2B2, PRKCZ, RFLNB, PAK1, PCDHGC3,
NOMO3, LATS2, CBX6, NPY, MAN2A2, DOLPP1, CNIH2, IGFBP6, RNF182, MIR124-1HG, FEZ2, ANK1, ZSWIM5, RYR1, PDE7B, MFSD12, PPP3CA, SESTD1, DYM, ABCC8, CAPN10, SYNDIG1, PCSK1, SPTSSB, SPIRE1,
BBLN, GRIA3, HTR1B, SH3GLB2, SV2C, VASP, RNF8, TRPM2, NEDD8, CPNE9, MCC, TRIOBP, COL7A1, CLEC16A, PCDHAC2, RORA, AGFG2, PTPRM, CTHRC1, SAMD8, ZNF280B, LPGAT1, SNURF, TMEM184B, ID2,
LHX1, USP21, TMEM59L, COL2A1, CACNA2D2, TINF2, CACNB2, LRCH1, TMEM123, CDH18, AP1AR, CLSTN2, CACNG7, LPCAT4, CAP2, LHPP, LDHA, MYH10, MTUS2, CALM1, CTTNBP2, RIMS4, ANKRD33B, PITPNM1, INPP4A,
RAB3D, TSPAN13, DIPK2A, WASL, NPTXR, GLG1, ADAMTS3, NOMO2

Gene set: Genes Up-Regulated In Cerebellum Of 18 Week Old Atxn 1 154Q/2Q Mice Treated With ASO Vs Vehicle GSE114674
Study: GSE114674
